Gene list: CAMSAP1
Species: Homo sapiens
Database: Harmonizome dataset CM4AI KOLF21J CRISPRi Gene Perturbation Atlas
Description: calmodulin regulated spectrin-associated protein 1.  (NCBI Entrez Gene Database, 157922)
Set type: gene perturbation
Association: gene-gene perturbation associations by differential expression of gene A following perturbation of gene B
Measurement: gene expression by RNA-seq

Increased expression (295):
CAMK2A, GIPR, CRYBA1, GCSAM, GLB1L, SPDYE6, RNF112, ABHD1, OR2A7, ADAM29, CA9, CCR9, TRAM1L1, LGALS7B, AIFM3, KCNJ1, LRG1, SLC2A9, TMC3, ERAP2, SLC22A7, VXN, SAMD4A, CD36, C10orf105,
TRIM15, ZMYND10, IRX1, MMP28, EBF2, KNG1, LRRC56, PAX5, CSMD3, PI16, OR1A1, CX3CL1, PERM1, APLN, TNFRSF6B, PRELP, BSND, TM4SF4, PCDHGB3, FETUB, HSD3B7, DMRTC1B, CPB2, RLN1, TCP11,
NT5E, BMP5, TMC8, NR4A3, LDHC, ITIH6, NMUR2, NWD1, RGPD3, NLRP10, OLIG3, BATF, ASB10, GRIA2, CCL3L3, FBXO3, ARSF, BAAT, SNPH, PCDH8, C1orf141, ZNF804B, RXFP1, NHERF4, SLC25A2,
PAPOLB, ASB9, EPCIP, TSPAN8, TBX10, ABCA9, CSAG3, DLK1, ACE2, MOV10L1, ASIC4, PDF, MLN, HEY1, CCDC194, GLYATL1B, UBE2L5, FNDC11, TERB1, CIROP, CLXN, NSG2, DEPP1, TMEM271, MT4,
UNC93A, GPR85, OOSP1, ATP13A5, ERAS, SLC22A14, NTRK1, PIGZ, RCOR3, ZNF285, OR11H4, DNAJC5G, FAM167B, NPR1, MS4A4E, PCDHA3, PCDHB10, IRF8, ALG10B, SAA1, PRR4, NPFF, C1QTNF9, APOBEC4, AWAT1,
TFEB, TLR8, TLR6, MSX2, THPO, OR52H1, DAND5, CEACAM16, SERPINB8, COL11A2, NOG, DRD2, QRFP, TBXA2R, CTRB1, SLFN12L, CD177, APBB1IP, PSORS1C2, ERP27, SUN3, LIMS3, TBC1D26, COX7B2, SHISA8,
KCNA1, BCL2L15, OR9Q1, S100Z, CYSLTR1, CDHR5, DUOX2, PTPN20, KLF5, KLK7, SLC6A17, DNAH10, ARL13A, MRLN, SMIM22, OR7G2, CISH, CCDC88B, MRPS27, APOB, CRHBP, SHOX2, FAM177B, ALDH8A1, ICAM5,
GOLGA8T, CMTM5, MAGEC3, ZNF648, OPN1LW, GPR17, NKPD1, TAS2R40, GOLGA8H, ICAM2, CD226, CER1, SGCG, FGF4, CCDC83, CHST5, NPR3, ITGAM, RBP4, NPC1L1, GPRASP2, AMDHD1, FRMPD2, PRAP1, NOS2,
PTCRA, PLA1A, KCNJ15, PATE2, ATP6V0D2, GRIN3B, FUT5, PPEF2, MUC19, CHI3L2, TMPRSS15, MTNR1A, ZEB1, FLI1, ANKRD6, ZNF747, BST2, ZNF276, XKR7, RGS20, C22orf39, DDT, TMEM101, ARHGAP5, ZFPL1,
SHOX, FAM178B, FOXN2, FBXO17, PIK3C2G, TTLL13, RAI2, CDKN3, VAMP1, TMEM63C, ANAPC16, MTHFSD, KBTBD4, USB1, UNC13D, DENND2D, ADAM11, OVOL1, NHLH2, CPM, PLEKHD1, POMC, ZGRF1, TACO1, SBNO2,
DNAJC13, ZNG1C, NFYC, BMAL1, FAM229B, ZNF592, BTBD10, REC8, SERTAD1, ZNF79, FAM131B, EEF2KMT, NNT, ANLN, WDR45, ZNF235, SDK1, FKBP9, DPP3, GNG5, CHKB, ACSM6, MRPL17, NCBP3, TRIM33,
ABHD17A, DOC2A, CNTROB, DECR1, JAG2, ICA1, ATP11C, COQ10B, OTUD3, ANKS3, PRKRIP1, HTR1F, FNDC10, SLC36A1, CD83, DGKD, ACAP1, HAUS5, NIPAL3, FEZF1

Decreased expression (165):
ZFP3, HPSE, ZNF862, UAP1L1, CHPF2, HDAC1, ADCK5, PCDHAC1, P2RY11, TIGD6, MS4A15, SFTPD, PIH1D2, ZNF324, KCNK7, SLC44A4, SPR, AGPAT2, SLC28A1, ADGRG1, CATSPERD, ACSM1, NLRP1, CD48, A1CF,
DEGS2, EPHX4, KCNJ4, HORMAD2, STKLD1, HTR6, STYXL2, KCNA7, CPN1, ODAD1, CCDC163, ACTG2, CKMT2, IFIH1, SLC4A9, APBB3, KCNJ8, NME8, PNMA8C, CPT1A, DUSP10, SLC25A45, SYNPO2L, ROBO4, RFX3,
CHRNE, FAM133A, ZCWPW1, MYCBPAP, LRRIQ1, EBPL, CD46, GPKOW, RNF24, HNRNPA1L2, PSMD14, PDLIM3, CNPPD1, TRIM45, MAPK4, EXOSC7, SOHLH2, RASGEF1A, HCFC1R1, PBX1, NAPA, PTGFRN, MCRIP1, THAP10, RAB9B,
NFYB, CDCA7, NHEJ1, CSKMT, ZNF660, PA2G4, ANKRD45, TDRD1, ACTR1A, OXA1L, EXPH5, PXDN, CLTC, ERCC6L, CLCN6, VPS41, HTRA3, AKAP6, RBPJL, MCF2, P4HA2, LIMS1, CYB5R1, C6orf47, EED,
GPRIN1, RAD51AP1, KCNAB1, ZNF599, SCART1, ZNF597, PNPLA5, SMOC1, RHOF, CWC27, WDR44, ASGR1, SFT2D1, PANK2, DGKQ, CSRP1, NOMO1, PAQR9, HSP90AA1, FARSB, BNIP3, HYOU1, BANF1, BECN1, PKDCC,
TTF1, RBL2, ZNF425, IFNGR1, HERC1, PCNT, STXBP4, DDX60, TSTD2, INTS9, HDX, CEP290, CLSTN3, ATP5F1E, TAF4B, COG4, CAPN1, PPARA, LMBR1L, VEGFB, RBPMS, TCEAL7, BDH2, CZIB, NBPF15,
SESTD1, SS18L2, RRP8, MPHOSPH6, FLVCR1, NDUFC2, RORA, ZNHIT6, STAG3, TOR1AIP1, SUZ12, SHISAL2B, STS, INPP5E, HYKK
